CPC006 A549 6H-tolazamide-10.0
Homo sapiens, Enrichr library LINCS L1000 Chem Pert

Set type: genes differentially expressed after treatment with a drug or compound
Resource: https://clue.io/

Up-regulated or higher (57):
ADRA1A, GFPT1, TRAM2, ABI2, NR4A3, RRN3, BTF3P11, CCDC144A, LAP3, HNF1A, BCAP29, DNASE2, BTBD2, CHRNA3, PTPN12, HLTF, BATF, NRSN2, LGI1, ADH5, ADRA2B, CTSE, ARID4B, BMP3, FLJ42627,
SLC5A6, DGCR6L, GPER1, GULP1, C11orf71, DSG2, C14orf93, ERG28, ARFIP1, GLP2R, BUB1, EDA, ADRA2A, CYTH1, PRCP, ADRB3, GRIK1, IL16, ATP6V0E1, CCDC59, HNRNPH2, ATF4, CNOT3, NPHP4, TRIM13,
IFI44L, ZNF586, NRF1, PLS1, CCHCR1, NRTN, CDC14A

Down-regulated or lower (36):
- CARMIL1 (capping protein regulator and myosin 1 linker 1)
- PROS1 (protein S)
- GYG2 (glycogenin 2)
- ARHGAP35 (Rho GTPase activating protein 35)
- FDFT1 (farnesyl-diphosphate farnesyltransferase 1)
- XBP1 (X-box binding protein 1)
- PPP2R5D (protein phosphatase 2 regulatory subunit B'delta)
- ABCA5 (ATP binding cassette subfamily A member 5)
- CDHR1 (cadherin related family member 1)
- AKT1 (AKT serine/threonine kinase 1)
- KCNJ12 (potassium inwardly rectifying channel subfamily J member 12)
- CDKN2D (cyclin dependent kinase inhibitor 2D)
- ERLIN1 (ER lipid raft associated 1)
- ATN1 (atrophin 1)
- ATP2A3 (ATPase sarcoplasmic/endoplasmic reticulum Ca2+ transporting 3)
- ABCA6 (ATP binding cassette subfamily A member 6)
- CCHCR1 (coiled-coil alpha-helical rod protein 1)
- ALX3 (ALX homeobox 3)
- API5 (apoptosis inhibitor 5)
- PTK2B (protein tyrosine kinase 2 beta)
- BHLHE40 (basic helix-loop-helix family member e40)
- AKR1B1 (aldo-keto reductase family 1 member B)
- GP2 (glycoprotein 2)
- INHBE (inhibin subunit beta E)
- HOMER2 (homer scaffold protein 2)
- TGFB2 (transforming growth factor beta 2)
- SH3BP5 (SH3 domain binding protein 5)
- ADAMTS2 (ADAM metallopeptidase with thrombospondin type 1 motif 2)
- ATXN7L1 (ataxin 7 like 1)
- ARFGAP1 (ARF GTPase activating protein 1)
- LMX1B (LIM homeobox transcription factor 1 beta)
- NOS3 (nitric oxide synthase 3)
- SYK (spleen associated tyrosine kinase)
- CRYGA (crystallin gamma A)
- ARF6 (ARF GTPase 6)
- EMC7 (ER membrane protein complex subunit 7)
